FLI1 KD HUMAN GSE27524 CREEDSID GENE 1594 DOWN
Homo sapiens, ChEA3 benchmark signatures

Content: genes that go down after a single transcription factor is knocked out, knocked down or overexpressed (GEO study)

Genes (275):
CDCA4, UTS2, SORD, RRP9, RFC3, NCAPG2, POLD1, BHLHE40, TEAD4, RRM1, PLS1, SHCBP1, CCDC86, URB2, MKI67, HELLS, FOSL1, TRIP13, PEG3, WDR76, GLIPR1, NCAPH, CEP55, GNA14, CENPU,
GINS4, CENPI, CXCR4, CDK1, UNG, NEMP1, WT1, DCTPP1, DCLRE1A, POLA1, CTPS1, XAGE1B, PBK, TTC13, KIF22, ESPL1, SUV39H1, RFC2, TAF5, VRK1, DNAJC9, PKP1, FANCA, BRIP1, EBNA1BP2,
CCNA2, SLC5A6, MRTO4, UTP20, EXOSC9, CLN6, CDC6, FOXM1, SACS, CDC7, CDCA3, IFRD2, KMO, RAD54L, PMCH, NUDT15, ADRB3, STEAP3, CSPG5, MYB, ARHGAP11A, ARHGDIA, PENK, PPIF, NOP2,
PPP1R1A, NPY5R, NIP7, POLE2, SLC29A1, RAD51AP1, AUNIP, MAD2L1, GFRA2, BMAL2, BRCA2, CEP85, ZWINT, RRM2, GINS3, DTYMK, WDR77, KNTC1, DAB1, TACC3, DDX11, PRKCB, ZNF239, TEX30, ASF1B,
TBC1D5, CENPM, SKA1, CDC25A, RNFT2, PUS1, FKBP4, PDSS1, GMNN, RPA2, SAC3D1, KIT, MPHOSPH6, XRCC3, CENPN, FANCI, MCM10, NAA15, PLK1, NEIL3, ERCC6L, ATAD2, GINS1, PCNA, POLR1G,
MCM7, TFEC, CHEK2, POLR3K, MYBBP1A, RRS1, BYSL, CDCA8, NR0B1, FHL2, CDT1, PKMYT1, STIL, TSEN2, LMNB1, CHAF1B, CHEK1, FEN1, POLE, ST8SIA5, DSCC1, BIRC5, PPAN, PTGER3, RCC1,
THEM6, ZNF124, NOLC1, LMNB2, DCLRE1B, GPN3, BARD1, TIPIN, SUV39H2, CER1, KIFC1, MCMBP, TK1, DTL, ACOT7, ORC1, SMC2, ARHGAP19, FLI1, PRPS1, MCM3, NASP, POP1, ZBTB16, PCDH8,
CEP72, FBXO5, PA2G4, E2F1, ETS2, USB1, NDUFAF4, C7, TOMM40, BUB1B, POLQ, EXO1, DSN1, DGKG, PRIM1, DUT, DLG2, AEN, OSBPL3, CLSTN2, SHISAL1, UBE2S, KIF23, ADRA1D, PSME3,
PLK4, BLM, CPB2, CCNF, UBE2G2, BID, RAD51, EXOSC5, CALCB, NPY1R, CNTNAP2, STEAP1, MCM2, CLDN1, POLD3, LRP8, CCND1, RANGAP1, OIP5, SKP2, SPDL1, TNFRSF12A, PNP, NPR3, SLC25A10,
RECQL4, PSMC3IP, GRWD1, MYBL1, CHAF1A, MELK, TTLL12, GINS2, AURKB, WDHD1, RIBC2, XPO4, MCM4, UCK2, TMEM109, NETO2, PARPBP, BRCA1, PADI2, MYBL2, CHRNA5, KIF2C, DNA2, CCNE2, NCAPD3,
CDC45, SPC25, CTSC, ORC6, SPAG5, RFWD3, IMPA2, PWP2, KIF15, ZNF107, ABHD3, DHFR, DKK2, HJURP, MCM5, RFC5, BCL11B, NDC1, E2F8, RBL1, MCM6, GEMIN4, BRIX1, POLA2, TUBG1
